Organism: Homo sapiens
Source: Enrichr library LINCS L1000 Chem Pert
Set type: genes differentially expressed after treatment with a drug or compound
Resource: https://clue.io/

Up-regulated or higher (42):
- ABCC8 (ATP binding cassette subfamily C member 8)
- ABHD2 (abhydrolase domain containing 2, acylglycerol lipase)
- ABHD5 (abhydrolase domain containing 5, lysophosphatidic acid acyltransferase)
- ABI2 (abl interactor 2)
- ADD3 (adducin 3)
- AMDHD2 (amidohydrolase domain containing 2)
- ARHGAP6 (Rho GTPase activating protein 6)
- ATP6V1C1 (ATPase H+ transporting V1 subunit C1)
- ATRAID (all-trans retinoic acid induced differentiation factor)
- CEP164 (centrosomal protein 164)
- CHAC1 (ChaC glutathione specific gamma-glutamylcyclotransferase 1)
- COMMD4 (COMM domain containing 4)
- CRCT1 (cysteine rich C-terminal 1)
- CYP2E1 (cytochrome P450 family 2 subfamily E member 1)
- DTNA (dystrobrevin alpha)
- ESM1 (endothelial cell specific molecule 1)
- GRIN1 (glutamate ionotropic receptor NMDA type subunit 1)
- HAVCR1 (hepatitis A virus cellular receptor 1)
- ICAM2 (intercellular adhesion molecule 2)
- IMPG1 (interphotoreceptor matrix proteoglycan 1)
- KCNK5 (potassium two pore domain channel subfamily K member 5)
- KDM4A (lysine demethylase 4A)
- KIF1C (kinesin family member 1C)
- KPNB1 (karyopherin subunit beta 1)
- LEPR (leptin receptor)
- LMX1B (LIM homeobox transcription factor 1 beta)
- MAB21L1 (mab-21 like 1)
- MLEC (malectin)
- MPP3 (MAGUK p55 scaffold protein 3)
- MYC (MYC proto-oncogene, bHLH transcription factor)
- OXA1L (OXA1L mitochondrial inner membrane insertase)
- PCNA (proliferating cell nuclear antigen)
- PPP1R17 (protein phosphatase 1 regulatory subunit 17)
- RRN3 (RNA polymerase I transcription factor RRN3)
- SCAMP1 (secretory carrier membrane protein 1)
- SULT1E1 (sulfotransferase family 1E member 1)
- TCP11L1 (t-complex 11 like 1)
- TCTA (T cell leukemia translocation altered)
- VIPAS39 (VPS33B interacting protein, apical-basolateral polarity regulator, spe-39 homolog)
- ZNF365 (zinc finger protein 365)
- ZNF821 (zinc finger protein 821)
- ZNF83 (zinc finger protein 83)

Down-regulated or lower (31):
- APOC4 (apolipoprotein C4)
- ATP2A3 (ATPase sarcoplasmic/endoplasmic reticulum Ca2+ transporting 3)
- BABAM2 (BRISC and BRCA1 A complex member 2)
- BCL10 (BCL10 immune signaling adaptor)
- CA5BP1 (carbonic anhydrase 5B pseudogene 1)
- CAPRIN2 (caprin family member 2)
- CCNO (cyclin O)
- CD40 (CD40 molecule)
- CD47 (CD47 molecule)
- CEP85 (centrosomal protein 85)
- CLINT1 (clathrin interactor 1)
- DICER1 (dicer 1, ribonuclease III)
- DSG2 (desmoglein 2)
- DYNLL1 (dynein light chain LC8-type 1)
- EDRF1 (erythroid differentiation regulatory factor 1)
- EHD1 (EH domain containing 1)
- EIF1AX (eukaryotic translation initiation factor 1A X-linked)
- EIF4E2 (eukaryotic translation initiation factor 4E family member 2)
- EXT2 (exostosin glycosyltransferase 2)
- FAM149B1 (family with sequence similarity 149 member B1)
- H3C11 (H3 clustered histone 11)
- KNL1 (kinetochore scaffold 1)
- MCOLN1 (mucolipin TRP cation channel 1)
- MICALL1 (MICAL like 1)
- NRP1 (neuropilin 1)
- OGFOD2 (2-oxoglutarate and iron dependent oxygenase domain containing 2)
- PMAIP1 (phorbol-12-myristate-13-acetate-induced protein 1)
- PRAF2 (PRA1 domain family member 2)
- SPEN (spen family transcriptional repressor)
- TPM1 (tropomyosin 1)
- XBP1 (X-box binding protein 1)

Gene list: CPC005 A549 24H-ly-294002-10.0
